# BRD-K50140147_NVP-TAE684_HEPG2_24_h_0.04_um

Organism: Homo sapiens
Source: Harmonizome dataset LINCS L1000 CMAP Signatures of Differentially Expressed Genes for Small Molecules
Set type: small molecule perturbation
Association: gene-small molecule associations by differential expression of gene following small molecule perturbation
Measurement: gene expression by L1000 assay

Increased expression (30):
HMGCS2, SATB1, CBR3, TUSC3, IGFBP2, WFDC2, FGFR3, PKD2, CASK, HAPLN1, ERBB3, RETREG1, ANPEP, VAV3, MAL, CLDN10, HBB, 1060P11.3, TIAM1, TRIB2, TNS1, MTSS1, CBS, TNFSF10, SPON1,
CRYAB, MYH11, ST6GAL1, HOXB2, SERINC5

Decreased expression (31):
CA2, CEP15, DACH1, DDIT4, DHRS2, DIO2, EPB41L4B, FABP4, GALNT10, GALNT3, GATA3, GNG11, GPRC5A, HK2, ID1, IGL, KRT19, LTF, MAP7, ODC1, PIP, PTGER4, PTP4A2, RHOB, RRS1,
SLN, STC2, TOB1, UBE2S, UGDH, XIST
